Array results quantitative time real, PMC5908900 (Table1)
Homo sapiens, Enrichr library Table Mining of CRISPR Studies

Study: PMC5908900
Set type: hits from tables of published CRISPR screens

Genes (9):
MMP13, IGF1, FGFR4, SERPINE1, MMP10, KISS1, MMP7, MMP3, CD82
